Organism: Rattus norvegicus
Source: Enrichr library DrugMatrix
Set type: genes differentially expressed in rat or human cells and tissues after a compound
Resource: https://ntp.niehs.nih.gov/drugmatrix/

Up-regulated or higher (282):
Abi1, Nr0b2, Fmo5, Decr1, Cyp3a18, Ankrd46, Idi1, Stard10, Use1, Sec11a, Mif, Slc10a1, Osgin1, Rpl18, Pgap6, Ces1e, Cstb, Ip6k1, Rpl6, Rps20, Gcgr, Mocs1, Nupr1, Nop53, Serping1,
UGT1A6, Ftcd, Agt, Ca3, Aacs, Tmem205, Klkb1, Fbxo9, Rnf128, Cyb5a, Hnrnpk, Amfr, Nsdhl, Rmnd5a, Stap2, Hadhb, Pbld1, Slc25a30, Adh4, Tpt1, Ltap1, Pyroxd2, Herpud1, Vps51, Tbca,
Nipsnap3a, Cp, Nsa2, Echdc2, Ung, Rpl23, SULT1C1, CES5, Ahcy, Dcxr, Grhpr, Asgr2, Shmt2, Cr1l, Msmo1, Ndufs2, Os9, Sft2d2, Serpina3m, Cyp7a1, Mgmt, Eef2, Mst1, Trappc6a, Slc27a2,
Cuta, Cdo1, Orm1, Fcgrt, Anapc5, Pdia5, Dpys, Lamp2, Nr1d2, Glul, Smad5, Hexa, Acat1, Nnt, Nit1, Aldh6a1, Bsg, Xylb, Tmem14c, Spcs3, Fn3k, Degs1, Plpp2, Lamtor2, Acss2,
Fabp7, Retsat, Aox1, Rpl10a, Prkd3, Nme2, Igfbp2, Sc5d, Arf5, Itih3, Aadat, P4hb, Apoe, Baz1b, Rps8, Ces1c, Cyp2e1, Emc3, Gamt, Gmppa, Hmgcr, Kcna2, Nudt16, Tst, Apoa1,
Pold4, Apoa2, Stat2, Polr2i, Slc2a2, Thnsl2, Larp7, Cidea, Upb1, Mat1a, Slc22a1, Dsp, Pfkfb1, Cyp51, Ap2m1, Rpl10, Ifrd2, Mgat4b, Tram1, Cnn3, Ptgr1, Reep6, Pacc1, Osbpl9, Fmo1,
Hsd3b7, Isyna1, Nipsnap1, Rnase4, Tmbim6, Mrpl32, Mtarc1, Rbm25l1, Rpsa, Sulf2, F10, Sdf2l1, Hspa8, Gc, Lgals8, Anp32a, Slc25a10, Slc3a2, Col18a1, Tm9sf2, Hdip1, Gne, Ang, Fh, Cldn3,
Sod1, Kiaa1191, Timm8a1, Vdac2, Selenbp1, Enpp2, LOC679725, Alad, Hrg, Tmem150a, Vtn, Slc38a3, Lrpprc, Fdft1, Sdc2, Cyp2c6, C2, Erlin1, Dpyd, Tmem176a, Rnls, Rpl39, Gnmt, C13h1orf115, Cyp3a23-3a1,
Mtarc2, Mpst, Macrod1, Pex19, Slco2b1, Glyatl2, Ehhadh, Mvk, Eif3h, Acsm2, Slc37a4, Wsb2, Cebpa, Hbp1, Yipf1, Acaa2, Nrbp2, Coq9, Cops9, Ugp2, Gsta3, Tmem218, Gbe1, Cyp2a2, Akt1,
Haao, Bet1, Hsd17b2, Ctdsp1, Cfi, Fuca1, Clu, Hprt1, Tprg1l, Mrps5, Pdia3, Npc2, Cpt1a, Cdv3l1, Pgrmc1, Plau, C1qa, Crym, Lss, Arl1, Mgst1, Serpina7, Gclm, Rps19, Rnf10,
Urah, Jade1, Bri3, Serpina3n, Amacr, Eif4ebp1, Tmem183a, Lcat, Hmgcs1, Nudt21, Abhd14b, Chdh, Cnppd1, Acaa1b, Fbxw5, Hpn, Tmt1a, Churc1, Cyp1a2, Gys2, Fetub, Akap8l, Hacl1, Ak3, Adh1c,
Acads, Plg, Naxd, Mvd, Proc, Katnbl1, Pnp

Down-regulated or lower (318):
Kctd6, Mrps28, Lhpp, Lman1, Pgam1, Timm10, Papolb, Gls2, Hspa5, Hsd17b12, Slc19a2, Cisd1, Prodh2, Gnpnat1, Fabp1, Crot, Mag, Ier2, Dynlt3, Diaph1, Slc38a2, Selenof, Ndufaf8, Fem1b, Cox5a,
Kmt2b, Atp5f1a, Ctsh, Tnfrsf9, Cox7b, Uso1, Snw1, Nrep, Psmg1, Me1, Litaf, Nedd4, Rps17, Bach1, Bag3, Rbp1, Crat, Nt5e, Adora3, Rida, C3, Alas2, Gjb1, RGD1565157, Cpq,
Cdkn1a, Capn15, Oxa1l, Cpa1, Smpd1, Ube2g2, Ppa1, Laptm4b, Nap1l4, Sdhb, Serpina3c, Slc16a1, Gstt3, Pts, Stac3, Atp5pb, G0s2, Nfe2l2, Crem, Hsd17b6, Psmb10, Prodh1, Nptxr, Eif5, Tsc22d3,
C4bpb, Cycs, Lifr, Atp5po, Map2k5, Tfrc, Cd14, Prelid1, Tmed9, Lrp1, RGD1564906, Tmed7, Tagln2, Ppp1r3c, Serp1, Tbce, Tubb4b, Mmd2, Psma5, Icam1, Pemt, Fth1, Rbbp7, Egfr, Marchf6,
Fam98a, Alcam, Dynll2, Samm50, Sert1, Tmcc2, Prps1, Cyp17a1, Tmem135, Tmub1, Igfbp3, Rcl1, Vmp1, Chka, Tars1, Kynu, Chkb, Gstm1, Acly, Prph, Atp5mc1, Fyttd1, Adipor2, Pet100, Tmem256,
RGD1561181, Ibsp, Ugt2b15, HSD3B, Csrp1, Cth, Htra1, Nlgn2, Anxa1, Pttg1ip, G3bp2, Notch2, Inhbe, Sumo3, Atp1b1, Insig2, St3gal6, Ctsc, Sccpdh, Hmga2, Znrf1, Cxcl1, Atp5mc3, Rpl35a, Aspg,
Rnf8, RGD1563521, Nqo1, Tat, Enpp1, Rps7-ps20, Bmal1, Gspt1, Ddc, Tpm4, Cmpk1, Rarres2, Ethe1, Psmb4, Atf3, Creld2, Wbp1l, C5l1, Ldha, Cxcl12, Ccl6, LOC302085, Clpx, Secisbp2l, Suclg1,
Sec22b, Serpind1, Btg2, Aldh3a2, Mrps35, Atp5mf, Qprt, C18h18orf32, Pecr, Azgp1, Dnase1l3, Lipc, Esd, S100a9, Dhrs1, Cavin3, Sptbn1, Prdx2, Mpc1, LOC120101643, Fbp1, Lypla1, Cyp2c11, Pon1, Alb,
Col4a1, Tacr1, Btf3, Gadd45a, Hspe1, Acsl3, Enc1, Cdh1, Tgm2, Pnrc1, Cd36, Ddhd1, Phlda3, Sdhd, Tent2, Eci3, Phb2, Pigr, Psmd2, Gck, Gda, Lrp6, Serpina10, Ldhal1, Dgat2,
Dnajc12, Plaat3, Polg2, Srd5a1, Hebp1, Slc25a3, Tmem11, Abcc2, Nedd8, Sigmar1, Ran, Vkorc1, C10h5orf15, Sult2a1, Abhd2, Serf2, Fgb, Dapk1, Baat, Tsc22d1, Prg2, Helz2, Ctsl, Mpnd, Pgk1,
Akap4, Ndufb5, Fcna, Hal, Slc25a25, RGD1309362, Papss2, Hmox1, Gldc, Fasn, Gsta2, Comt, Atp2b1, Glod5, Sult1e1, Avpr1a, Itm2c, Id2, Tgoln2, Scp2, Snrnp25, Pah, Dio1, Pgrmc2, Prlr,
Popdc2, Fads1, Dexi, Gckr, Agpat2, Mrpl15, Hp, Akr1c14, Selenop, Ndufb8, Mrps33, Cdc50a, Cyp2f4, Depp1, Apoa5, Tnfaip1, Dstn, Calm2, Mrps23, Cpb2, Cyp2c22, Pklr, Mrpl18, Hao2, Nedd4l,
Banf1, Acta2, Fads2, Rpp14, Cd74, G6pc1, Eif2s2, Usp5, Chst10, Babam2, Mgat3, Abcb11, Slc34a2, Myh9, Ephx2, Tsku, Acadm, Acsl1

Gene list: Raloxifene-650 mg/kg in Corn Oil-Rat-Liver-5d
